# Temafloxacin-1000 mg/kg in CMC-Rat-Liver-1d

Organism: Rattus norvegicus
Source: Enrichr library DrugMatrix
Set type: genes differentially expressed in rat or human cells and tissues after a compound
Resource: https://ntp.niehs.nih.gov/drugmatrix/

Up-regulated or higher (278):
Cpn1, Nt5e, Tm9sf1, Lyplal1, Slco1a1, Nedd4, Grn, Masp1, LOC498277, Fth1, Tm4sf4, Rab11a, Hadhb, Abcc2, Akr1d1, Dhrs3, C1qc, Fermt2, Rpl10a, Rpl10, Acaa1b, Fahd1, Retsat, Bmp1, Selenoi,
Eci3, Sft2d2, Ap2m1, Lypla2, Psmd2, Ece1, Stradb, Raly, Tcp11l2, Cfi, Cisd1, Scarb1, Notch2, Agl, Sorbs2, Depp1, C10h5orf15, Pnrc1, Ibsp, Ehhadh, Acsl1, Npm1, Proc, Mst1, RT1-Da,
Kctd6, Sparc, Slc16a1, Tent2, RGD1309362, Cdv3l1, Pts, Apoa1, Smpd1, Csad, Sert1, Cept1, Sft2d1, Hmgn1, Ube2r2, Slc40a1, Gars1, F10, Stat3, Rack1, Lgals8, Lrp1, Gjb1, Kynu, CES5,
Ces1c, LOC120101643, Slco2b1, Apcs, Cxxc5, Mgat1, Slc10a1, Nlrp6, Abcc6, Dnase1l3, Tcp1, Zfand6, Dusp7, Eif5, Wbp2, Apoa2, Rpsa, Smad5, Cyp51, Fbxo9, Hmgcs1, Asgr2, Arf4, Ndel1, Fads1,
Rnf10, RGD1564906, Dram2, Xylb, Fmo1, Cyp4f6, Kank1, Nfe2l2, C13h1orf115, Cyp1a2, Pdia3, Dpyd, Cpb2, Slc6a13, Ephx1, G3bp2, Nqo1, Snrnp25, Idi1, Chka, Cpt1a, Apoc1, Ppp1r3c, Dlc1, G6pc1,
Hpn, Ebp, Marchf6, Mthfd2, Plbd2, Wbp1l, Cela1, Hadh, Plcg1, Ubqln1, Ccdc47, Emc3, Sigmar1, Sult2a1, Cyp2a2, Oxa1l, Mgst1, Skap2, Aldh6a1, Chd4, Zfp598, Adi1, Srsf5, Hsd17b2, Ppm1a,
Pnp, Cyp2c6, Nsmaf, Pigr, Calm3, Clcn1, Thada, Swi5, Ctla2a, Grhpr, Tat, C4bpb, Cyb5a, Cd14, Pnpla2, Nrep, Znrf1, Sptbn1, Pttg1ip, Rab29, Avpr1a, Pcbp1, Lamp2, Cox5a, Npc2,
Rpl6, Eif3g, Ctsc, Id3, Plg, Serpina3c, Ybx3, Nsdhl, Adh1c, Plpp3, Tpt1, Fmo5, Jade1, Adora3, Serpina3n, Fabp7, Rnase4, Hprt1, Minpp1, Ugdh, Serpind1, Gk, Abhd14b, Snx5, Golga4,
Serpina11, Cp, Hao2, Degs1, Aox1, Pdia5, Tmem98, Alad, Rfc1, Ca3, Tmt1a, Clu, Lcat, C2, Reln, UGT1A6, Cnppd1, Mal2, Dio1, Prkd3, Abcb11, Azgp1, Slc19a2, Itih3, Pon1,
Sypl1, Prodh2, Cd74, Ei24, Glyatl2, Gc, Dpp4, Pabir1, Itih4, RGD1565157, Rbm39, Atp6ap2, Sub1, Klkb1, Dhrs1, Inpp5b, Cyp2e1, Osgin1, Gucy1b2, Nr1h4, Cdh1, Tmem183a, Vegfa, Tmem176a, Lyve1,
Serping1, Cideb, Slc27a2, Slc66a2, SULT1C1, Nipsnap3a, Msmo1, Sc5d, Tmem167b, Kat2b, Spp2, Peli1, A2m, Rheb, Mtpn, Zfp36l1, Fkbp1a, Serpina3m, Tpp1, Alas2, Cdo1, Gstt3, Atp5mc2, Acox1, Cd63,
Decr1, Acsl4, Abhd17c

Down-regulated or lower (322):
Aadat, Abat, Abi1, Acaa2, Acadvl, Acly, Acy1, Adipor2, Adtrp, Auh, Aifm1, Akr1a1, Akr1c14, Akr7a3, Alb, Aldh3a2, Amfr, Anp32a, Arf5, Asic3, Atp5f1a, Atp5f1c, Atp5f1d, Atp5mc1, Atp5mc3,
Atp5mf, Atp5pb, Atp5po, Atp6v0b, Baat, Babam2, Bcap31, Bckdhb, Bkgd, Bola3, C18h18orf32, C1qbp, C3, C5l1, Canx, Capn15, Cavin3, Ccdc126, Cd302, Cdh17, Chchd3, Chmp5, Chpt1, Chst10, Churc1,
Cisd3, Clk4, Cmbl, Cmpk1, Comt, Cops9, Cox7b, Creld2, Crem, Csrp1, Cth, Cycs, Cyp2c11, Cyp2c22, Cyp3a18, Dcxr, Ddc, Dnajb9, Dnajc15, Dnajc3, Uox, Dpys, Dusp3, Dynlt3, Echs1,
Eef1b2, Emc2, Ergic1, Erp29, Esd, Etfb, Ethe1, F5, Fabp1, Fads2, Fasn, Fgb, Fkbp11, Fmc1, Fmo3, Ftcd, G0s2, Gamt, Gbe1, Gchfr, Gck, Gclc, Gda, Glod5, Gls2,
Glul, Gnmt, Gnpnat1, Grpel1, Gsta2, Gsta3, Guk1, Haao, Hacl1, Hebp1, Herpud1, Hoga1, Hp, Hrg, Hsd17b10, Hsd17b6, HSD3B, Hspa5, Hspa8, Hspb8, Hspe1, Iah1, Icam1, Immt, Inhbe,
Insig2, Irf2bpl, Isca2, Itpa, Ivd, Khk, Klf9, Ldha, Ldhal1, Ldhd, Lias, Lipc, Lman1, LOC100125365, Luc7l2, Lypla1, Macrod1, Manf, Map2k5, Mbl1, Mdh1, Mdh2, Me1, Mgat4b, Mgmt,
Mif, Mogs, Mpc1, Mpnd, Mrfap1, Mrpl16, Mrpl28, Mrpl42, Mrpl53, Mrps16, Mrps23, Mrps33, Mrps35, Mrps5, Mrps7, Mtarc1, Mtarc2, Mtch2, Naxd, Naxe, Ndufa10l1, Ndufa5, Ndufb11, Ndufb5, Ndufb7,
Ndufb8, Ndufs2, Ndufs7, Ndufv2, Nedd8, Nipsnap1, Nit2, Nlgn2, Nme2, Nnt, Nop10, Nptxr, Nr0b2, Ntmt1, Orm1, P4hb, Pacc1, Pah, Papss2, Park7, Pcca, Pck1, Pdcd2, Pdcd6ip, Pdia4,
Pecr, Pemt, Perp, Pfdn1, Pfdn5, Pfkfb1, Pgam1, Pgap6, Pgk1, Pgrmc1, Phb2, Phlda3, Phpt1, Pklr, Plin3, Pmpca, Pmvk, Popdc2, Ppa1, Ppif, Prdx1, Prelid1, Prodh1, Psma4, Psma5,
Psma6, Psmb3, Psmb4, Psmb7, Psmc2, Psmc4, Psme1, Pxmp2, R3hdm2, Rab5if, Ran, Rarres2, Rbbp7, Rbis, Rcbtb2, Reep6, Rexo2, RGD1561181, Rnaset2, Rnls, Rpl29, Rpl32, Rpl35a, Rps10, Rps11,
Rps15, Rps17, Rps19, Rps3a, Rps6, Samm50, Sar1b, Sdf2l1, Sdhb, Sdhd, Sds, Sec11a, Sec22b, Selenof, Selenop, Serbp1, Serp1, Serpina10, Sgta, Shmt2, Slc22a1, Slc22a18, Slc25a10, Slc25a25, Slc2a2,
Slc39a4, Slc46a1, Snw1, Snx3, Sod1, Sod2, Son, Spcs3, Srd5a1, Srsf11, Ssr2, Stac3, Stard10, Sult1a1, Sult1e1, Tacr1, Taldo1, Tbca, Thnsl2, Timm10, Timm13, Timm8a1, Tln2, Tmed2, Tmed7,
Tmed9, Tmem14c, Tmem205, Tmem256, Tmpo, Tsku, Tst, Tuba1b, Tubb4b, Txn1, Tyrobp, Ugt2b15, Upb1, Uqcc2, Uqcrc2, Uqcrh, Urod, Vdac3, Vmp1, Vps51, Vtn, Wfdc2
